Organism: Homo sapiens
Source: BioGRID ORCS
Library: Avana (CRISPRn, knockout, Cas9)
Format: Pool, negative selection
Genes scored: 17670
Analysis: CERES
Hit criterion: Score.2 (FDR) < 0.05
Study: Meyers RM (2017), PMID 29083409

Hits (1748):
CCT3 RAN POLR2L CDC123 DYNLRB1 SARS1 PSMB3 SS18L2 PSMD14 PSMD7 CHEK1 RRM2 SNRPD1 KIF11 PSMA1 ANKLE2 YARS1 BUB3 VPS25 PSMA6 SNRNP200 YRDC GINS2 SNRPF ATP6V1B2
DPAGT1 SMU1 CHAF1B NEDD1 EIF2S1 WDR82 MYC RNGTT WDR43 CCT4 CDC45 POLR3A ETF1 POLR2J KPNB1 DBR1 ATP6V1F RUVBL1 HAUS1 PDRG1 PAFAH1B1 PSMA3 TXNL4A WEE1 POLR2I
CDK1 SRSF2 FARSB DONSON LSM2 UTP15 RPS11 RPL37 FAU CDC16 COPB1 DTYMK CHMP6 RPS13 PPP2R1A PPWD1 POLR2B LUC7L3 MIS18A SAE1 CNOT3 RPA2 ESPL1 PCNA FBL
ATP6V0C PRPF19 SNRPB SPC24 POLR1C TUBB PRELID1 MASTL XPO1 RPL23 CDK7 TCP1 CDCA8 DDX49 UTP4 GINS1 MTBP TOP2A RPS9 DDB1 UBR4 PRPF31 NCBP2 DCTN5 PLK1
CDC7 PSMA5 RRM1 RPL12 GRB2 SNRPD2 POLR3K CRKL NCAPG UBL5 RPS16 SDE2 PPP1R12A TBCB PSMB4 NUP43 NARS1 RPL11 RPLP2 RPS29 GPN2 RPL4 POP5 TBC1D3C RPS20
TRMT112 EEF2 SF3A1 SFPQ PHF5A RCC1 INTS11 PSMA2 NUP85 CDC5L BUB1B POLE SNRNP25 PFDN1 RNPC3 RUVBL2 DUT RPS15A SUPT6H PKMYT1 TARDBP MED30 MTOR CENPW POLR2E
CLTC PIK3C3 PFDN2 SRSF7 AIRIM ERH LRR1 CIAO3 NUDT21 SMC2 KARS1 CIAO1 LYRM4 PRPF8 ELP5 WBP11 CDC20 POLR3H KIN INTS3 RAE1 BUD31 POLR2A DNAJC17 HAUS5
SF1 ARIH1 ANAPC4 TUBGCP2 DHX37 ACTR2 RFC2 SNRPA1 RPP21 CSNK2B INTS9 RPLP0 CUL1 LONP1 MVK AARS1 DHDDS PSMA7 SNAPC1 POLR3B ALG11 USP5 OSGEP PPP1R8 PSMD6
TARS1 SBDS ANAPC11 RAD9A RPAIN NAA50 EIF4A3 CDC27 YPEL5 PRC1 U2AF2 RACK1 RPL18 SF3B5 TINF2 SF3B4 CNIH4 POLR1A EIF2B3 CLNS1A RPL9 DTL MTREX NOL10 SYS1
TIMELESS BIRC5 KIF18A NUP93 RPL17 MMS22L PSMG4 SNRNP70 POLE2 MDN1 WNK1 DHX15 ZPR1 METTL16 SON CKAP5 CFAP298 DDX56 POLD3 GSPT1 HSPE1 CDC23 HINFP RBM14 ATP6V0B
GUK1 WDR18 COPB2 LSM8 SNRPE NHLRC2 RPL27 BRF2 PRIM1 CRCP PDCD2 POLR2C MAK16 PRPF38B SUPT5H SSU72 EMC3 TRAPPC3 CARS1 HNRNPK PRPF38A SNU13 NUP133 RBBP4 WARS1
RBBP8 SBNO1 CENPK SEC61A1 EFTUD2 EIF3A SNAPC5 NUP205 NUS1 RACGAP1 NMT1 TTC27 RABGGTA ZMAT2 CHAF1A WDR75 SF3B1 NACA PUF60 TXN UTP20 SF3B3 TRAPPC8 ACTB ATP6V1A
MED11 PSMD3 EIF1AD NCBP1 RPA1 DAD1 NSF NIP7 RABGGTB MSTO1 CPSF1 PFN1 TRAPPC4 COPG1 HYOU1 ALDOA YKT6 SEC13 USP36 XAB2 ELL CCAR1 CTCF DDX10 GTF2A2
UBE2M RPL19 NFS1 GTF3A RFC3 HEATR1 SRBD1 ATP2A2 DHX8 MED8 PRMT5 WDR77 GPN1 TIMM10 SMG1 YJU2 TRNT1 RPN1 NUF2 CCND1 HSPA9 SNW1 SF3A2 EIF3B PSMD4
SF3A3 ATP6V1G1 NRDE2 PELP1 INTS5 PSMD13 LSM7 GEMIN5 RBM22 RPS25 ECT2 IMP4 KIF23 SPC25 MARS1 FOXD4 TSR1 CDIPT RPN2 RPS6 TPX2 IMP3 FNTB RPS19 RBM39
EIF2B2 NRF1 ZNF830 COPS6 RFT1 OIP5 SAP18 PFDN6 COPS4 SLC39A7 MAD2L2 TAF1C CCNA2 KRR1 RMP64 NELFB PDCD11 RPL14 GPN3 PPP2CA CCT2 THOC7 SACM1L TRIAP1 CHMP2A
RBM8A NDC80 RPL7A DCTN6 RBM25 ZNHIT2 SF3B2 SETD1A EIF3I ARL2 RNPS1 EIF3CL NEDD8 HSPA5 PSMC5 VCP PAXBP1 MARCHF5 RSL24D1 TBCA EXOSC6 GTF2B TUBG1 SAP30BP RPS28
PSMB2 BANF1 SLU7 ACTL6A RPL38 RRN3 EIF3G DYNC1I2 AURKB RPA3 ISCU POLR2D PSMB6 SNRPC CENPN RPS12 MLST8 SEH1L ELP3 SASS6 RSL1D1 TBC1D3H MAT2A WDR3 GGPS1
NOP58 KANSL3 SRSF3 PWP2 ALG14 CPSF4 TRAPPC1 NSMCE1 HNRNPM TP63 RPS27A COPA RPL23A CTNNBL1 DPH3 XRCC6 ALG2 DHX33 AFG2B NRBP1 PMPCA TRRAP EXOSC4 SYMPK WDR1
NOP56 PSMC6 COPS5 EIF5 NOL6 RRP12 ELP6 TYMS SMG6 UBA2 NUDC RPS24 RPL10A TICRR CHMP5 PSMA4 SNRNP27 ELP2 RPL32 VMA22 TANGO6 TNPO3 ST20-MTHFS HNRNPL SPOUT1
U2AF1 GARS1 NAPA LETM1 NOC3L WDR7 URI1 SNRPG CDK6 PABPC1 MCM6 CWC22 KCMF1 UBE2H PDCD5 SRP54 MCM5 RPAP1 CRNKL1 ZBTB11 TUT1 RPS17 IARS1 CTDP1 PPA1
ANAPC2 EXOSC10 RPL5 SOD1 RPS8 INCENP RPS23 PHB1 UBTF METTL14 PSMD1 MCL1 MCM3 NUTF2 URB1 ARCN1 CSE1L TPR RPL3 RPP30 GTPBP4 IK VIRMA PRPF6 PCID2
RPS3 LTO1 DYNC1H1 NOP16 UTP3 CFAP20 COPS8 SRP14 RAD21 PPP1R2 STRAP AURKA DDX20 RNMT RPL8 CDC42 HNRNPC CDC37 H3C15 XRN1 FBXO42 WDR74 DDOST EMC1 MCM7
PHB2 CAPZB GRPEL1 SRRM1 RPP40 VPS41 CNOT1 PLK4 H2BC11 PPIL4 EIF4A1 OST4 PMF1 COPS3 DHFR ECD HNRNPU HARS1 DDX54 ZNF207 MFAP1 PPP1R10 NMD3 INTS7 RPL37A
POLR2H LCMT1 INTS1 PSMD2 CHD4 DDX6 KIF2C ISY1 RPS14 IPO9 PPP1R11 ILK BUD23 POLR2K XRN2 MAD2L1 HDAC3 EXOSC5 NCAPD3 ILF2 AK6 STRIP1 SNAPC3 RPL15 SRP72
PRPF40A BORA RBM17 SMC4 NAT10 CHERP PRMT1 VPS28 DBF4 RPL24 CCT6A DDX41 TAF6 PTPN23 NOC4L PAM16 NAA15 ANAPC1 PMPCB SNF8 ELOB NUP98 RBM28 DDX24 TONSL
ZNF407 SNIP1 UBE2N ANKRD49 QARS1 WDR5 TOP3A BMS1 GTF3C6 SF3B6 TLN1 NIFK CACTIN ALYREF JAZF1 MEN1 ELP1 TACC3 CLP1 HSPE1-MOB4 HSPD1 PSMC3 SNAPC2 NOP14 HAUS4
CPSF2 WDR26 RIOK2 VPS51 NVL PAF1 CPSF3 BUB1 EPRS1 YARS2 ALG1 FOSL1 IARS2 DCTN2 EEF1A1 UPF2 CDK9 FCF1 POLR2G EIF6 EP400 POLR1H PTPN11 EMC7 NDUFAB1
PPP1R7 SYF2 MCM4 RFC5 HMGCS1 POLD1 TTI1 FBXO5 ARMC7 MED17 DDX18 PYROXD1 WTAP NUP62 CIAPIN1 MCM2 ZBTB35 GMPPB PSMB1 URM1 INTS6 NOL9 RPAP2 AKIRIN2 EXOSC2
CMTR1 POLR3D CDC6 SART3 MTPAP BYSL DAZAP1 RICTOR GINS3 GPS1 PDAP1 SEC61G EXOSC8 PGD SHQ1 PPP2R2A RBM19 MED6 ATP1A1 CIAO2B RPL27A H2BC13 LSM3 UQCRH RABIF
CDT1 DNAAF10 PSMC1 POLR1F HAUS3 SGO1 RBBP5 SINHCAF CHMP1A GBF1 HGS PSMD8 TOMM22 CSTF1 EIF3F AMBRA1 TSG101 HMGCR MIS18BP1 EIF4E RAB6A DARS1 RPL18A ESF1 WDR55
NHP2 PAK1IP1 DNAJC9 HECTD1 IRS2 HIRA MYBL2 AFG3L2 CENPA YBX1 KRAS ARHGEF7 TSPYL5 CSTF3 PPARGC1B DDX55 YJU2B SMN2 SNRNP35 GINS4 ORC6 GAPDH BCLAF1 RPP14 TBL3
METTL3 POLR3E WDHD1 TSEN54 CMPK1 POTEG PSMG3 GTF2E1 KTI12 HAUS6 MED26 AQR XPO5 NOP9 TBCC SART1 SNAPC4 VMP1 H2BC4 MAP3K7 RPL13 MOG CCT5 NCKAP1 ANAPC5
CDCA5 GEMIN6 BUD13 ARGLU1 DDX23 NUP160 TOMM40 NDE1 CCDC174 POT1 NPLOC4 NXF1 RPL7 WDR12 PRPF3 TMEM258 KRABD5 RMND5A CBLL1 SRP68 AFG2A VARS1 PRKRA RPL31 NELFA
RPS7 MCM3AP SNAI2 RRS1 UBA3 RPL17-C18orf32 H2BC14 CCNH MVD ZFP69B OSTC POLA2 RBM42 HJURP THOC3 MIS12 SRSF1 XRCC5 ZNF559 CEP131 ZNF492 TXNRD1 RBM48 TERF2 NPAT
EBNA1BP2 NAE1 SLC7A6OS SRRM2 EEF2KMT NOP10 SNRPD3 POLR3F PRPF4 DNAJB6 BRF1 STN1 GTF3C1 CHMP3 CPSF6 ERCC2 TAMM41 KRI1 FMC1-LUC7L2 DMAP1 TTI2 PABPN1 OR4F4 ARPC4 CFL1
SSRP1 MRTO4 EIF2B4 TSEN2 UPF1 GOLGA6A PFDN4 NUBP1 RNF8 SMC3 RAD17 RTTN RPS2 TRAF2 MNAT1 TAF7 KNTC1 PSMG1 DNAJA3 RPS3A CNOT2 PPAN TELO2 ACTR6 PPP6C
MED18 CCT8 RPL35 ZC3H8 MED9 POLR2F PSMD11 SKA3 NOM1 ADAR TMED8 OR1J1 TIPIN WDR70 PCBP2 RPRD1B KRTAP5-7 SUGT1 UBR5 RBBP6 TUBGCP4 CWC27 CHCHD1 RPS15 PDCL
CDC40 RAB7A TUBGCP5 VPS13D TMED2 FNBP4 CENPT TCOF1 NOB1 PLRG1 NSMCE3 LSG1 CDK11A MOCS3 AP2S1 PCF11 ZW10 TUBB8 GET3 ELAC2 GET1 WWTR1 COG3 POLR1B GTF2A1
TTC1 CTPS1 BRIX1 TP53RK NLE1 CINP RPLP1 TUBA1C MRPL21 TBCD VPS18 HAMP ZCRB1 RIOK1 DCTN3 EIF2B1 TOPBP1 GTF3C2 INTS2 HUS1 NCAPG2 PCBP1 PLA2G10 ZMAT5 CFD
POLD2 HYPK RPS18 ATP5F1D PPRC1 MED22 ATRIP GJA3 SMG5 SLC35B1 TEN1 EXOSC7 NUP54 RRP1 CNOT9 TUBGCP3 POLR3C YTHDF2 TOP1 CHORDC1 MPHOSPH10 SUPV3L1 POLR1E FAM25G CEBPZ
TRIP13 INTS10 NUP88 ALG1L1P IPO7 COPZ1 PSME1 HMGN2 UTP18 SHOC2 LSM6 THAP11 AHCTF1 GNL2 VMA12 CSDE1 BCL2L1 FBXW11 SRFBP1 PC TBL1XR1 DICER1 RMI1 MED29 KAT8
CTR9 NAA20 NKAPD1 BRD4 SNRPA RPL26 LTV1 RPL36 KLC2 RBM33 EIF3M KRTAP5-9 GNL3 EPN3 CCNB1 RCL1 RTF2 GNAI3 PPP4C DDX42 RBMXL1 IPO11 RAB10 TSEN34 RANGAP1
EIF3D NCAPH WDR25 PIK3CA TMED7 ARPC3 UTP11 UBC DLGAP5 SEPHS2 PSMB5 NUBP2 TRPM7 LIN9 INTS12 MAD2L1BP TUBA1B ACTR10 ABCE1 PFDN5 DSN1 SARNP MAEA MED4 TPP2
ACTR3 CENPE NOL11 RNF14 ZNF382 DNM2 NOP53 KDM2A PPP1CA SENP6 FARSA PSMC4 LOC7795 FAM86B1 NUP58 RBM15 UBE2I ANKRD20A2P ZNF442 MAP2K7 SMNDC1 UBE2C ESS2 NOL7 RRP7A
CCNK UNC45A TRAPPC5 NOP2 HNRNPH1 STRN SLC7A5 AHCY ZBTB17 SPDL1 H2BC6 PLCB3 PSMD12 PPME1 JUN NCAPH2 NDOR1 DOLK BOP1 DCTN4 ARRB1 DIS3 ZFP90 LAMTOR2 ZNF236
COPS2 MYO9B NAA25 OTOP1 MED28 TRAPPC11 PSMB7 SDHD SRP19 GNB1L ORC1 ASF1B THOC1 EIF2B5 VPS52 FZR1 CCP110 CHCHD4 INTS4 DHX9 GTF2H1 729574 ANLN GTF2H2C NUCLEOLIN
SFSWAP VPS33A EIF3E UBAP1 ATR GALP NUP155 NUCB1 GFER FBXO11 ABHD11 LENG8 NR2C2AP PPP1R15B THG1L DDX47 THOC5 GTF2H4 GOSR2 ATP6V1E1 SRPRA NPIPA1 EXOC4 LSM4 PYM1
ACIN1 SRSF10 COX7C CTU2 WDR24 MYBBP1A MEPCE PDPK1 HAUS8 PREB PLEKHG3 GRWD1 INTS8 RTCB WDR46 MMS19 RPTOR RPL34 FAM32A USPL1 PRELID3B POP1 TRIM37 FGF10 PABIR1
H2AC12 SRCAP PELO SCFD1 ZNHIT6 RBAK-RBAKDN ANAPC15 MAPRE1 PSMG2 ZNF763 DLG5 EFR3A RGPD6 IFITM3 EEF1G DPY19L2 RNF168 UBE2S CYC1 STX5 CDC73 SPCS2 JUNB ST20 RPS5
SMARCA5 IGF1R HEXIM1 TRMT5 GEMIN7 SUPT16H GPX4 CENPC EXOSC3 YAP1 DDX51 LAMTOR4 EXOSC9 BRK1 MARS2 EIF3H ELP4 TRNAU1AP SMC5 TAF10 ILF3 NCAPD2 BCAS2 CSNK1A1 CCT7
NBPF3 CWF19L2 TFAP4 LIN54 RCOR1 BANP PRKRIP1 SMARCE1 OR5K2 MRPS21 ZCCHC9 YY1 RPL6 H3C13 CHMP7 ACTR8 RANBP2 PHAX IPO13 GCN1 TICAM2 STIL SMC6 PSTK RPP38
U2SURP RAD51 SGF29 CCDC86 ETFB GLE1 EIF4G2 HSP90B1 NBEAL1 AGAP6 SIN3A ARF6 SNRNP40 RPS27 DNAJC13 LARS1 OR7A10 KAT5 EIF4G1 ZNF574 INS ZC3H13 DHX36 POP4 STT3B
UTP23 LCE1C ICE1 THOC6 NUP153 GTF2F2 NUP214 GAR1 OR7D4 TNNT2 RCC1L PNPT1 USP8 SEC16A RFC4 ING3 EXT2 FOXK1 CAB39 NUP107 MGAT1 ATP5F1B SLC3A2 COPE PTP4A1
DHX16 FIP1L1 GMNN MRPL10 TMA16 INTS14 MRPL53 CHTOP FKBP3 DLG1 UGCG ARID1A KIF18B UBE2L3 TBP USP7 EDC4 ZNF629 PKM TAF5 MFN2 SKP2 SKIC8 PPIA TMEM130
PI4KA CENPH RPAP3 GMPS H2AC20 OR1D2 GAK TBCE EXT1 CLSPN VPS54 TMSB10 LSM11 ANAPC13 DIMT1 H2AX H2AC13 NFYB PPP1CB LAMTOR3 ANKRD17 VEZT SOX9 PPM1E ACHE
PTPA LRRC37A3 SPATA31A6 RPE ZSCAN20 PES1 MEAF6 CDK8 WDR83OS TOMM20 LENG1 AP2M1 TARS2 URB2 TAF1B SPDYE1 C19orf53 ABCF1 ZNHIT3 REV3L PNN CENPS OR2T3 ZNRD2 KANSL1
RPSA SCAP ATP5F1C PRPF39 DCLRE1B STX18 ACTR1B GTF2E2 CCDC6 OR1E2 SDHAF2 BCAR1 SLC35B2 ZNG1B HLA-C PMVK RNF4 FXN MAU2 H2AC4 BAZ1B UFD1 SYT1 ZC3HC1 LSM12
NDUFS5 SURF6 ZNF14 PPIL1 CCNL1 H2AC6 PTK2 MCMBP MRPL27 MED25 ATP5MF MED21 PSD4 RRP15 INTS15 RAC1 H2BC10 TFDP1 MKNK1 CRAMP1 USF2 TEDC1 DNAJC8 PPIE ARFRP1
DDX27 GAL GEMIN4 ZNF468 RARS1 LSP1 MED7 PRDM10 SRPRB CEP192 NSA2 UROD ARPC2 GNAI2 MST1 ATP6V1C1 PPIL2 CCDC59 ATP5F1E ZFP36L1 NOC2L VPS37A GYS1 TAF2 SKA1
SDHC NDUFA11 EXOC3 MED1 UTP6 ASPM TEAD3 TADA2B WDR83 PGS1 PKN2 MBD2 SDC1 CTDNEP1 AQP7 YEATS4 BTF3L4 SLC25A10 ZNF254 WBP1L EXOC1 FDXR ZNF317 HSF1 MYO1H
DNMT1 H2BC15 TTC4 SEM1 LURAP1L HSCB DHFR2 STT3A PTPMT1 ASB4 EIPR1 RSRC2 PRKACA RPF1 EFL1 PSPC1 TSC22D2 PILRA RPF2 ATP10B DENND4A HSPA14 PCDH1 TGS1 FDX2
RNF31 FGFR2 TADA3 METAP2 GTF2H2 NAA35 JMJD6 RRAGC COG4 GRHL2 ICMT DCPS KATNB1 RPL28 IER3IP1 TADA1 EXOC7 TPI1 TTK TMEM170B MRPL57 TM7SF2 LSM5 CDYL SCAF1
H2BC3 MAP3K11 DENR RHOQ NOTCH2NLA TAF1A PRPF18 TEX10 GIGYF1 MRPL12 MRPL4 OR2M3 P2RY6 EMC4 ZNF169 PGPEP1 TAF6L MED10 H2AC7 UNC50 EEF1B2 ISG20L2 SRRT ZC3H10 VPS37C
IFT70A DDX19A PWP1 SMURF2 DDX11 NBAS BAP1 PNKP POU5F1B RANBP3 RBM4 DCTN1 ZNF676 AIDA MYADM H2BC17 ZNF687 TIMM29 MRPL49 ERCC3 RBSN MRPL34 TESMIN UBA52 SAP130
ARID3A EIF4B RUMY2 ATF4 KLHL11 SNUPN TMEM184A UTP25 NOS1AP EIF1 OR7A17 SPRTN PSG8 KMT2A DR1 TIMM9 OR2A1 MRPL33 PTBP1 ARGFX NSMCE2 YAE1 IFITM2 CDK12 LIN52
SLBP TMEM82 FAM120A2P TMEM127 CLASRP PXN TIMM44 SOCS3 PIK3R2 ZNF789 RPL41 DDX19B CAMLG RTRAF CHLSN MAPK1 IHO1 TSC2 ARMC6 RNF40 TXNL4B MAPKAP1 TEDC2 TIMM22 SDHB
TIMM23 ORC3 SLC39A5 TFIP11 DHX29 PALB2 ITGB7 NUDT4 NOPCHAP1 MZT1 JKAMP IFT22 OR4F21 TRNP1 PPAN-P2RY11 METTL1 HOXD13 POLR1G TMEM53 EPG5 CAP1 NBPF11 CUL2 CASTOR3P GOLGA8K
DDX59 LRWD1 DDX1 TCERG1 ADAT2 CBX1 BRAF PPY TUBGCP6 NUDCD3 WDR33 GPX5 CPNE7 SOX15 NUFIP1 ATP5ME ENO1 ZC3H18 COA7 TRIP6 SRP9 SETDB1 FRG2 MRPS23 SPECC1L
OR6F1 NOL8 INTS13 EXOSC1 NFKBIB DNTTIP2 CEP43 ATP6V1H LCN10 DEK CTU1 ARF1 TPT1 GTF3C5 CYFIP1 CCDC12 ATP6V0E1 TSFM NDC1 CXXC1 EXOC8 PSMC2 COL11A2

Screen: Cell-essential genes in EPLC-272H
To identify gene hits at an FDR < 0.05, ORCS estimated FDRs for the CERES Avana dataset using customized gold-standard positive and negative sets of genes. The custom positive set included genes essential in at least 90% of cell lines in both the CERES Avana dataset (PMID:29083409) and the 10 lines included in Bertomeu et al. (PMID:29038160). The custom negative set included genes essential in zero cell lines from one of the two datasets and in <=10% of the other dataset.
Cells: EPLC-272H (Cancer Cell Line)
Setup: Timecourse, 21 Days
Phenotype: cell proliferation
